FBXW5
Homo sapiens, CM4AI KOLF21J CRISPRi Gene Perturbation Atlas, Harmonizome

Up-regulated genes (226):
NPBWR1, PTPN7, HADHA, DQX1, ARID1B, DNASE1L3, SAP18, UTS2, CD79A, GRXCR2, RD3, MEF2D, MRGPRE, RGMA, ERMN, GATA3, RHBDD1, SRPK3, TMPPE, NIPAL4, CCDC87, PAX4, OR52P1, PLEKHG5, SLC5A11,
TBX21, FGF3, CIMIP2C, DIPK1C, LRRC46, EVPL, MBOAT4, C1QTNF9, SCN2B, PRKN, HYPK, EPRS1, FPR1, TKTL1, ZNF257, IGSF9, SMAD7, CD28, SFTPB, SPNS3, CD300LG, ADAT3, CD22, S100G, THBD,
FOXG1, MAGEB1, DYTN, H2BW1, SNX7, WNT10B, PLCXD3, TSPAN3, CCL25, COL20A1, CRH, BEST4, FGL2, OR2W3, ASZ1, GOLGA8Q, TMPRSS6, TOPAZ1, CLPTM1L, NKX1-2, CCDC146, DIO3, FGL1, STPG3, CFAP65,
GMNC, SPINK4, AQP9, DNAJB4, TCF21, VDAC2, ZSCAN31, IL27, HELB, H4C8, SDSL, PLBD1, PPM1N, SCN3A, TMEM232, BLNK, LRRC15, A2ML1, NUTM2F, TPRX1, FLG, AP3M2, DDX55, SERTM2, RAB3D,
ATP6V1B1, HRG, LONRF3, SNRNP200, SLC35G6, TNFRSF13B, GSTA1, OTUD6A, CNGA3, TPBGL, STK33, RHPN1, SPOCK2, SAA4, NOTUM, B3GNT6, GOLIM4, SIM2, NCR3, TEX101, FBXO36, SLC30A4, TAF7L, PM20D2, DMRT3,
RNF113B, SFTA2, POTEI, RAB6C, ANXA2R, COL5A1, ZNF418, ENTHD1, MARK3, PIGC, DHRS9, BCKDHB, EDN3, LDHAL6B, DLK1, SGF29, BIRC7, DLL4, FCHSD2, CTRL, PCDHA2, F13B, BCAP29, DEFB135, TMPRSS11E,
VSX1, TMEM64, CC2D1B, LOC124906010, NUTM2A, FPR2, OR4D2, ERAP2, NUGGC, PPP1R14D, IFNE, KIAA1755, TACR2, RNF151, ARHGAP33, BIN2, ZNF487, TUBB4A, CNTNAP4, SLC22A16, ITGAL, RIPK3, CHRM4, GPR22, ABCG8,
LMOD2, SMPDL3B, UTS2R, LYSMD1, CBLL1, BTN1A1, RLN3, TAS1R3, PPY, ALDH3A1, SLC10A6, KCNJ5, NAGPA, METRN, AP2S1, F8A1, DDC, DYNLRB2, HNF1B, ANXA8, KCTD16, NPR3, CASP8, IRAG2, DERPC,
ETV3L, SIRPB2, SPACA7, P2RY2, CCDC42, CCDC17, CYP4V2, EXOC1L, THSD7A, CDH10, SIDT1, THOC1, TANGO6, TLDC2, HAND2, COL6A5, BHMT2, SIK3, DBX2, LHX5, GOLGA8T, ZG16, TEX13D, IRGC, OR5A1,
MDFIC2
